# Diclofenac-3.5 mg/kg in Corn Oil-Rat-Kidney-0.25d

Organism: Rattus norvegicus
Source: Enrichr library DrugMatrix
Set type: genes differentially expressed in rat or human cells and tissues after a compound
Resource: https://ntp.niehs.nih.gov/drugmatrix/

Up-regulated or higher (355):
Hsd11b2, Adi1, Clcn1, Slc22a2, Sub1, Nedd8, Gstp1, Txn1, Aadat, Atp5mf, Polr1h, Yaf2, Hadhb, Fam3a, Shmt2, Gldc, Prps1, Rap1gap, Atp6ap2, Acsl4, Hoga1, Ube2f, Crym, Cpt1a, Fam149b1,
Pacc1, Dennd5a, Med25, Ak3, Tmcc2, Zfp746, Tubb4b, Gclc, Add3, Mgp, Ndufs2, Nrep, Stat3, Cox7b, Tagln, Kat2b, Hnmt, Smad5, Tmem50a, Rpl29, Eln, Grpel1, Atp6v0b, Spns1, Herpud1,
Slc4a4, Rheb, Sctr, Rps8, Ibsp, Zfx, Rpl6, Tgoln2, Slc3a1, LOC120101643, Cdk20, Hnrnpk, Gc, Sod1, Bri3, Pnp, Furin, Vamp2, Ndufa10l1, Idh3g, RGD1561181, Psma6, Gda, Maged2, Gsta2,
Fkbp5, Cx3cl1, Tsc22d4, Tmlhe, Prelid1, Slc29a3, Cd63, Atp2b1, Paxx, Ltbp4, Npm1, Prcc, Prss8, Churc1, Id2, Utp3, Acsm2, Ptpa, Ovca2, Rack1, Psma2, Ltn1, Dpys, Mif, Thap4,
Tent4b, Rpl10a, Col4a5, Ppp1r1b, Snrpb, Urod, Ttc13, Hand1, Nfib, P4hb, Id1, Eef2, Ndufb7, Snrpel1, Ndufa3, Tpm4, Kansl2, Nid2, Nsa2, Tff3, Ssna1, Prdx2, Timm23, Fcf1, Dph3,
Acta2, Fcgrt, Tuba1b, Fuca1, Slc25a10, Rin2, Vapb, Arl8b, Il33, Cib1, Cryab, Mtdh, Fh, Nlrp6, Sc5d, Ctss, Ywhah, Rraga, Palm2akap2, Ppp2r1b, Gadd45a, Krt7, Acyp1, Cela1, Pttg1ip,
Comt, Gstm1, Gsta3, Mrpl53, Cyb5b, Gpx3, Atp6v1f, Ifngr1, C1qb, Eps8, Atp5po, Ethe1, Cycs, Mdh2, Sparc, Cndp1, Spp1, Ndufa5, Umod, Kiaa1191, Erp29, Fundc1, Cox5a, Mrpl17, Bach1, Tnfsf12,
Dynll1, Atp5mc2, Pllp, Aqp7, Cxxc5, Ndufb5, Chmp6, Rps20, C1qbp, Uqcrh, Psph, Kcna2, Tmbim6, Hsbp1, Egf, Tmem69, Arf4, Cpq, Tmed10, Galnt2, Dio1, Atp5mc3, Pcbp4, Cyb5a, Echs1,
Polr2f, S100a1, Gstt3, Klc1, Enpep, Tpt1, Hcfc1r1, Igsf11, Ak4, Gamt, Ccn2, Klf9, Calm3, Timm17a, Abca2, Mecp2, Anxa1, Odc1, Bcap31, Prlr, Ces1c, Tns1, Mrps25, Folr1, Cnpy3,
Calm2, Scnm1, Avpr2, Vps29, Rapgef5, Pgk1, Rps6, Tmem185a, Osgin1, Gsr, Col4a1, Nherf1, Stradb, Pgcka1, Inmt, Xylb, Eif4a1, Aif1, Guk1, Gabarap, Rnls, LOC103690178, Stmn1, Arid2, Hspa5,
Tcp1, Epcam, Haao, Psmb3, Mtpn, Rps10, Farsb, Itpa, Klk1b3, Slc25a3, Ppargc1a, Nat8f3, Mlycd, Gclm, Rab11a, Hspb6, Akr7a3, Maf, Hpn, Mrpl43, Ppfia4, Itprid2, Pdzk1ip1, Aldh16a1, Cdc42,
Scn1b, Rnf128, Smpd1, Nme2, Atp5pb, Ptgds, Dpm2, Dlat, Adrm1, Cfl1, Nr1h4, Kgd4, Papola, Bsg, Cuta, Csad, RGD1564906, Bles03, Apcs, Ndrg1, Hadh, Tmed9, Plpp3, Tst, Csrp1,
Napa, Prdx1, Pts, Agxt2, Cideb, Ugdh, Lamtor2, Ndufb10, Apoo, Glmp, Pcsk1n, Ddx6, Lamp1, Slc22a12, Ndufb11, Pkd2, Rbis, Chpt1, Eif2b4, Slc25a33, Arl8a, Wbp1l, Slc25a45, Abhd14b, Zmynd8,
Tob2, Mrps7, Xpo1, Slc3a2, Glul, Dusp7, Cdkn2c, Agpat1, Macroh2a1, Pacsin2, Cyp4a8, Hmgb2, G6pc1, Bpnt1, Psma4, Dram2, Cd74, Pabir1, Dusp3, Mpst, Tpm2, Smndc1, Bckdhb, Cryz, Ca2,
Kifc1, Fth1, Taf13, Irf2bpl

Down-regulated or lower (245):
Pgap6, Rab17, Anapc11, Fxyd2, Rps11, Psmb7, Cbs, Rpl32, Mrps35, Hbs1l, Plod2, Timm10, Slc6a8, Mcee, Aldh6a1, Ankrd10, Ggh, Dcxr, Stmp1, Wdr1, Tspan3, Rab5if, Mpc1, Atp5mc1, Mgmt,
Canx, Fam98a, Mcrip2, Abcb10, Rhcg, Rps19, Ccni, Gatm, Mrpl16, Tmem147, Psme4, Pck1, Acaa1b, Calb1, Rpl23, Nudt4, Ghdc, Tsen34, Eif3g, Eif2s1, Jun, Alx1, Selenof, C17h6orf62-ps1, Map4k3,
Cggbp1, Rtl8a, Plpbp, Rbbp7, Acadm, Cstb, Gal, Vdac2, Cdh1, Pah, Adprs, Tm9sf2, Pnrc2, Fahd2a, Eif5, Gk, Ei24, Rnf10, Lsm14a, Naxd, Akr1b1, Ccdc47, Serpini2, Oplah, Dstn,
Golga5, Ccng1, Abhd8, Glod5, Anapc2, Atp5f1a, Podxl, Slc25a30, Tmed7, Inhbe, Adora3, Rps15, Hexa, Pecr, Afg3l2, Zfyve21, Ncbp1, Cmpk1, Acadl, Tagln2, Bkgd, S100a4, Ccl2, Hao2, Khk,
Cs, Uqcrc2, Acss2, Prodh2, Adam15, Ankmy2, Ppp1cb, Nlgn2, LOC690109, Lage3, Atp5f1c, Ran, Mmp9, Rsrc2, Pccb, Mrps23, Get4, Stt3b, Atp1b1, G0s2, Rbm39, Mrpl9, Clcnka, Slc38a2, Igfbp5,
Samm50, Nit2, Scoc, Marchf6, Srsf5, Gbe1, Zfp36l1, Psmb4, Abi1, Mtmr6, C13h1orf116, Mat2b, Dst, Acy1, Tmem256, Wdr83os, Macrod1, Tollip, Sccpdh, Serp1, Sar1b, Rps17, Tceal9, Uba3, Coa5,
Arl6ip5, Spp2, Mrps33, Lrp2, Uso1, Iah1, Mgst1, Pdia3, Mgat4b, Sdhb, Nptxr, Slc7a12, Upb1, Lypla1, Akr1a1, Pcbp1, Cyp2e1, Bnip3l, Vps51, Hmga2, Cdc50a, Fbxw5, Arl2bp, Cdk11bl1, Atp6v1h,
Asic3, Tln2, Calml4, Mtx2, Sephs2, Rbm8a, Perp, Nfe2l2, Sostdc1, Ren, Immt, Vamp5, Cox14, Cox7a2l, Crb3, Lrpap1, Smco4, Msrb1, C10h5orf15, Ermp1, Slco1a8, Hspa4, Katnbl1, Txndc15, Septin4,
Selenoh, Nap1l4, Tacr1, Lmbrd1, Nit1, Rida, Sft2d2, Pfdn5, Ubl3, Popdc2, Retsat, Sptbn1, Fos, Nnt, Prph, Bex3, Ndufs7, Cul3, Itm2c, Napg, Fam91a1, Vegfa, Cisd1, Mrps5, Txndc12,
Eci3, Ldha, Araf, Sypl1, Hrg, Rps3a, Rpl12, Acat1, Cmbl, Mtarc2, Atp6v1c1, Psmd12, H1f0, Ahcy, Swi5, Hmgn1, Sec24b, Terf2ip, Ptcd3, Pxmp4
